Organism: Homo sapiens
Source: Enrichr library Drug Perturbations from GEO
Set type: genes differentially expressed after treatment with a drug or compound
Resource: http://www.ncbi.nlm.nih.gov/geo/

Up-regulated or higher (282):
SCD, CCN3, PPP1R14A, PDGFRL, CFH, LY6G6D, LOC153684, DONSON, FBLN2, F10, PRIMA1, SERHL, GLIS2, SDC2, SLC44A5, OMD, ALDH1A2, DES, LORICRIN, ZNF177, CKMT2, FCGR2B, LOC100506813, MAB21L3, PAGE5,
PRKAR2B, ID1, VASN, LOC100509764, SAMD13, STARD9, ADCY8, TPSB2, KRT73, C5orf46, CEACAM6, TPPP3, TMEM47, ST6GALNAC3, DNER, MSX1, KRT25, CYP1A1, PRR4, BTC, KRT33A, ENO2, CILP2, PGBD5, KRT77,
GFPT2, THBS3, TNXA, CASQ2, TAFA5, MFAP4, SCGB3A1, FABP4, KCNJ8, PLAAT3, ACKR3, LOX, TGM5, ADIRF, LOC100289026, KCNN4, MCOLN3, LPL, GALNT12, CHST7, ROPN1B, ISLR, SLC14A1, CHRNB1, CNN1,
GALNT15, MEST, PRSS27, TRIM78P, MYADM, KRTAP3-3, IER5L, TRARG1, SESTD1, RERGL, TPSAB1, LMOD1, RHPN2, FGFBP2, RBP4, IGSF8, KCNK2, CIDEC, SLC37A3, LARP6, TMEM132C, ILF3-DT, CLEC3B, PKDCC, INHBB,
HTR2B, C1QTNF7, PGM5-AS1, PRR9, LEPR, SERPINB6, TSPAN8, CCR4, LCE1B, GREB1L, MUCL1, LVRN, SLC12A2, SSBP3-AS1, LOC157562, H19, FLJ44896, STIMATE, PKDREJ, ANGPTL8, GDAP1L1, CCL21, FBN1, MMP27, TOLLIP-DT,
RRN3P2, MAMDC2, P2RX1, IL17D, KIF28P, TACR2, ADA, NMRAL2P, ATP6V0A4, CXorf51A, KRT27, PI16, TMOD1, MYOC, KRTAP4-3, CALHM2, SCGB2A1, KANK3, CRIP2, MAP1LC3C, SULT2B1, GRB14, CAVIN1, CPAMD8, GYG2,
PCOLCE2, IGFBP6, CCN5, GPAM, PLIN1, SIM2, MYBPC3, UST, ECRG4, RASD1, PIP, MGP, C2orf42, FBLN5, KRTAP9-4, ZCCHC24, ST3GAL5, TFF3, GABRP, MARCO, HOXC9, ZBED8, PHYHIP, THRSP, APLNR,
LOC100506497, GXYLT2, KRT71, TMEM71, LEP, PLN, SP5, PLIN4, CILP, ADIPOQ, SERTM1, LINC01305, PLCB4, TIMP3, KRTAP3-1, PRR5-ARHGAP8, COPG2IT1, SERHL2, IGF1, LOC100130476, NECTIN4, S100A3, LAMA2, KRTAP11-1, LYVE1,
CD34, KRTAP2-2, OLFML2B, ITGA9-AS1, SCGB1D2, KRT35, WFDC3, MYH11, LINC01554, IGFBP5, CCL27, ELN, UAP1, PPP1R1B, LINC00685, ANGPTL1, CRIP1, KRT19, KRT18, TMEM140, CLCA4, KRT31, SIM1, KRT85, MYL9,
SGCG, HOXA10, SLC22A15, TSPAN10, MYOCD, SEMA3G, HBA1, CPXM1, C14orf132, FHL1, ITGBL1, FLNC, MFAP5, G0S2, DLK1, LOC284219, DCD, PCP4, AVP, SCGB2A2, RARA-AS1, CES1, VRTN, TCHH, PAMR1,
CALB2, MTARC1, CFAP36, KRT74, KRT2, TMEM238, HTRA3, ACVR1C, PCK1, MN1, PSRC1, HBB, PCSK5, DACT1, CHRDL1, SERPINA5, RAI2, TIMP4, THAP1, MIR181A2HG, FAM47E, KCNK5, P2RX7, KCNT2, CTHRC1,
ZBTB46-AS1, PAK3, AQP5, TGFBR3, ZNF354B, CFD, RCAN2

Down-regulated or lower (318):
A2ML1, ABCA12, ABCC1, ABHD17C, ABRACL, ACKR4, ACP3, ADIRF-AS1, ADORA2B, AGR2, AKR1B10, ALKAL2, ANXA3, APELA, APOBEC3B, AQP9, ARSF, ATP12A, BIRC3, BORCS5, C10orf143, C12orf75, C3orf52, CARD16, CARD18,
CASP7, CATSPERZ, CBFA2T3, CCL13, CCL17, CCL19, CCL2, CCL20, CCL22, CCN1, CCR7, CD1A, CD1B, CD1E, CD2, CD207, CD24, CD52, CD83, CD8A, CDH3, CDT1, CEBPD, CHI3L2, CIART,
CKLF, CLCA2, CLEC4G, CLIC2, CMPK2, COCH, COL6A5, COL6A6, COTL1, COXFA4L3, CSF2RB, CTSV, CXADR, CXCL10, CXCL9, CXCR2, CXCR4, CYTIP, DEFB1, DEFB4A, DNM3OS, DOP1B, DSG3, EGFL6, EGLN3,
EGR2, EHF, EP300-AS1, EPHA2, EPHX3, EPSTI1, ERP27, ETS2, EVA1C, EXOC8, F13A1, FAAH2, FAS, FAT2, FBRS, FCGR1BP, FCGR1CP, FCGR3A, FCGR3B, FCN1, FKBP5, FMO1, FOS, GBP1, GBP2,
GBP3, GCA, GCH1, GFUS, GGH, GINS1, GJB2, GNG10, GPR15LG, GPT2, GPX7, GREM1, GZMK, HCK, HLA-DPB1, HLA-DQB2, HSD17B2, IFI30, IFIT2, IFIT3, IGFL1, IGFL2, IL15, IL27RA, IL2RG,
IL32, IL33, IL36G, IL7R, IPCEF1, IPO4, ISOC1, ITPRIP, KLC2, KLK10, KLK6, KLRB1, KRT16, KRT6A, KRT6B, KRT6C, KRTAP19-1, KRTAP19-3, KRTAP8-1, LAMP3, LCE3D, LCN2, LCP1, LGALS2, LINC01551,
LIPG, LMNB1, LOC100287628, LOC100506606, LOC100508342, LOC100510495, LOC100510692, LOC284014, LOC285628, LOC729218, LRIG3, LRRC8B, LTB, LTF, LY75, LYPD1, LYZ, MARCKS, MARCKSL1, MELK, MFHAS1, MIPEP, MMP12, MMP7, MMP9,
MNDA, MOXD1, MPZL2, MSMB, MT1F, MT1M, MYBL2, MYH3, MYO1A, MYO1G, NAF1, NAMPT, NANOG, NAPSB, NFE2L3, NFKBIA, NFKBIZ, NID2, NIP7, NIPSNAP3A, NLRC5, NOD2, NR1D1, NRBF2, NUSAP1,
OSMR, OVOS2P, P2RY8, PANX1, PAPSS2, PARP9, PCLAF, PCNA, PDZK1IP1, PER1, PGA4, PGLYRP4, PGM2, PI3, PIGW, PLAC8, PLEKHG1, PLGRKT, PMAIP1, PNP, POU2F3, PPIL1, PRMT3, PRMT6, PROM1,
PSMB10, PTPMT1, PTPRC, PTX3, PYCR1, PYDC1, RASGRP1, RBP5, REL, RELB, RGS1, RPS4XP6, RRM2, RSAD2, RTP4, RXRG, S100A7, S100A8, S100A9, SASH3, SDR9C7, SELL, SEPTIN1, SERPINA3, SERPINB3,
SERPINB4, SERPINB9, SGPP2, SH3PXD2A-AS1, SHISA2, SLC16A6, SLC25A43, SLC26A9, SLC28A3, SLC39A2, SLC39A4, SLC6A14, SLCO2A1, SMG1P1, SMN2, SNHG5, SNORA28, SNX10, SOD2, SOX7, SPRR1A, SPRR1B, SPRR2B, SPRR2G, SPRR3,
SPRR4, SRPX, STEAP1, STEAP4, SUSD2, SUSD4, TENM2, TENM4, TENT5B, THBD, TIGAR, TMC5, TMEM123, TMEM176A, TMEM185B, TMEM45B, TMEM69, TMPRSS4, TNFAIP3, TNFRSF6B, TNFSF10, TNFSF13B, TPX2, TRBC1, TSNAX,
TYMP, UBD, UHRF1, VAV3, VCAM1, VMP1, WFDC12, ZBED2, ZBTB16, ZC3H12A, ZC3H12C, ZC3H12D, ZG16B, ZNF256, ZNF267, ZNF512B, ZNF658, ZNF750

Gene set: NICKEL 935 human GSE6281 sample 3479
Study: GSE6281
